Gene list: CPC006 NCIH1694 6H-imodium-10.0
Species: Homo sapiens
Database: Enrichr library LINCS L1000 Chem Pert
Set type: genes differentially expressed after treatment with a drug or compound
Resource: https://clue.io/

Up-regulated or higher (83):
AASS, ACKR4, ALDH6A1, ARHGAP28, ATP5F1D, ATXN2L, BCAT1, C6orf62, CACNB2, CAPRIN1, CASP1, CCND2, CCR9, CDC42, CDK16, CLBA1, COL10A1, CORIN, CXCR5, DEFB1, DEXI, DICER1, DTL, DTNB, EDA,
EPB41L1, FERMT2, FRMPD1, GAA, GINS3, GNAS, HEATR1, HRC, HSP90B1, HSPH1, HTR3A, HTR5A, IFNA2, IGHM, ITGA2B, KDM4A, KHDRBS1, KLHL35, LAMA4, MDH1, MELK, MLF1, MYO1F, NEU2, NR0B1,
NR0B2, OGFOD2, P2RX5, P2RY2, PHGDH, PID1, PIN1P1, POLG2, POLR1HASP, PRL, PRODH, PTK2B, PTPRC, RAD50, RBPMS, SEC61A2, SNTB2, SOX11, SPDEF, TAX1BP1, TJP1, TOX, TSPAN6, VIPAS39, WASHC3,
WFDC8, YIF1B, ZNF492, ZNF586, ZNF839, ZNF93, ZNRF4, ZRSR2

Down-regulated or lower (55):
- AOX1 (aldehyde oxidase 1)
- CLN3 (CLN3 lysosomal/endosomal transmembrane protein, battenin)
- ENOPH1 (enolase-phosphatase 1)
- AGGF1 (angiogenic factor with G-patch and FHA domains 1)
- ATP6V1C1 (ATPase H+ transporting V1 subunit C1)
- HAX1 (HCLS1 associated protein X-1)
- TIMM17B (translocase of inner mitochondrial membrane 17B)
- BABAM2 (BRISC and BRCA1 A complex member 2)
- RRP12 (ribosomal RNA processing 12 homolog)
- LIN7A (lin-7 cell polarity scaffold A)
- ACTN2 (actinin alpha 2)
- IFT81 (intraflagellar transport 81)
- B9D2 (B9 domain containing 2)
- TSPAN4 (tetraspanin 4)
- CDK1 (cyclin dependent kinase 1)
- HGD (homogentisate 1,2-dioxygenase)
- ARHGAP25 (Rho GTPase activating protein 25)
- DUSP6 (dual specificity phosphatase 6)
- CAMK2A (calcium/calmodulin dependent protein kinase II alpha)
- GPRASP3 (G protein-coupled receptor associated sorting protein family member 3)
- LPGAT1 (lysophosphatidylglycerol acyltransferase 1)
- ADAM5 (ADAM metallopeptidase domain 5 (pseudogene))
- CASKIN2 (CASK interacting protein 2)
- TRIB1 (tribbles pseudokinase 1)
- HCG4B (HLA complex group 4B)
- FOXG1 (forkhead box G1)
- DBH (dopamine beta-hydroxylase)
- GYG2 (glycogenin 2)
- PDE4DIP (phosphodiesterase 4D interacting protein)
- EP300 (EP300 lysine acetyltransferase)
- BAMBI (BMP and activin membrane bound inhibitor)
- HLF (HLF transcription factor, PAR bZIP family member)
- DNAJC12 (DnaJ heat shock protein family (Hsp40) member C12)
- RAB11FIP2 (RAB11 family interacting protein 2)
- CRYGB (crystallin gamma B)
- CAPG (capping actin protein, gelsolin like)
- HDGFL3 (HDGF like 3)
- ANKRD12 (ankyrin repeat domain 12)
- PSG3 (pregnancy specific beta-1-glycoprotein 3)
- CACYBP (calcyclin binding protein)
- FRZB (frizzled related protein)
- CXXC1 (CXXC finger protein 1)
- ALDH3B1 (aldehyde dehydrogenase 3 family member B1)
- BCAT2 (branched chain amino acid transaminase 2)
- FPGT (fucose-1-phosphate guanylyltransferase)
- APOE (apolipoprotein E)
- CTTN (cortactin)
- DBP (D-box binding PAR bZIP transcription factor)
- ABCF3 (ATP binding cassette subfamily F member 3)
- UFM1 (ubiquitin fold modifier 1)
- NRF1 (nuclear respiratory factor 1)
- APIP (APAF1 interacting protein)
- CD81 (CD81 molecule)
- BMP3 (bone morphogenetic protein 3)
- HLTF (helicase like transcription factor)
